Gene set: GPR26 knockdown 96h MCF7
Species: Homo sapiens
Database: Enrichr library L1000 Kinase and GPCR Perturbations
Set type: genes differentially expressed after knockdown, knockout, mutation or overexpression of the named gene
Resource: https://clue.io/

Up-regulated or higher (300):
AP4E1, ABCD2, PIGB, APC2, TRIM46, PRPH2, CEACAM5, PKDREJ, STAM2, ZNF79, ZNF10, PRDM1, HLA-DRB6, OR7C2, DPH5, COA4, OPHN1, AKAP1, OR2H2, ZNF141, MFAP3L, HECW1, VPS13B, IL25, DNAJB6,
OR2W1, BMP15, ESR2, CCDC82, DPEP2, POU6F2, RNF17, GPR85, AVPR1A, EIF3I, EXOC3, ARSD, ATP6V1C1, FUT3, BMAL1, GABPA, CAPN10, SUMO2, TSC1, ABCA6, HIF1A, WAPL, HNRNPA3P1, G6PC2, KIAA0087,
KLHL25, IGHG1, SLC4A7, IFNA14, TRIM48, APLNR, TRMO, SMG7-AS1, PAFAH1B2, TK2, CHRNA1, BPNT2, POLL, MLH3, TAF9, KCNMB2, CSTF2, PLA2R1, ADAMTS6, SNX1, MYBPC3, CACNA1I, SNRNP27, KPNA6, DGKQ,
METTL5, CYP11B2, ADGRV1, HOXB8, TAS2R7, LAS1L, PDE12, SPIN2A, ZC2HC1A, PCDHGA10, ROGDI, NAIP, LONRF3, DLX2, CYP2A7P1, EEF1A2, EXTL3, CKMT2, SLC5A4, CNTN6, WHR1, ZNF197, TNNI3K, PIWIL2, MYEF2,
AJAP1, LZTS1, PSMA7, COX4I1, CCDC69, ZNF484, APOL5, TP53BP1, TMX2, MYO15A, SREK1, KLF9, ZSCAN32, SLC66A2, FTCD, SAFB, TMC6, SMIM2, PDE10A, GGNBP2, ZFTA, ARHGEF10L, ATXN3, TECTA, SPRED2,
SCN5A, BNIP3, ZBTB33, ATG12, TMED9, G3BP1, ZFX, RAPSN, MZF1, SLC6A6, ZNF611, TLR8, HIGD1B, RERGL, PACC1, CORT, ANKRD12, YWHAZ, CASP10, PRKAR2A, RMDN3, PIGK, SDHB, SLC45A2, ASMTL-AS1,
COPS2, TTTY2, ELP6, RPP38, DGCR5, ITCH, TMC7, PPP4R2, FBXW10B, SETD4, RAVER2, FNBP1L, H2BC21, KIF26B, CCNC, CBLIF, S100G, SMG5, GLRX, PPP2R5A, MC2R, LILRA5, MMP1, CYP20A1, MEAK7,
PSMB2, ASTN2, CATR1, MMP17, ALG13, RPL7, P2RX6, PRKAA2, TMEM223, PCDH11X, HTR2B, RRN3P1, SEPTIN4, MAGEB1, MCPH1, ASCL3, SERINC1, NFYA, FHIP2B, PPBPP2, CTDSP2, EPS15L1, IFRD1, MYT1L, JUN,
FSTL4, FLJ20712, MYO7B, KLRA1P, SLC6A5, CTSK, SH2D4A, OR2B2, ZNF44, OTOF, EOGT, CANX, TSSK2, TOR1B, TAS2R3, NIPBL, TMEM184C, MOB1A, SERPINB8, PFDN6, CBFB, PIEZO1, C22orf31, CDH11, QKI,
EVI5, VAV3, ALDOAP2, CD3G, NPHP1, ATP5PF, GPR6, PTTG2, SNAP23, ALDOC, ZNF318, GRIN2B, SLC34A1, ATG4A, CTNS, H4C8, ICAM4, ING1, MAPK13, AKAP8L, SLC15A1, NDUFB5, USP49, ZNF214, SLC12A3,
ITGA2, BFSP2, LGALS13, LOC647070, KIAA0509, IFFO1, DNAJC3, CYP4A11, KAT6B, RCL1, TCF7, CYP2F1, CCT8, SPMAP2, ENGASE, BCAS4, KIRREL1, LOC729799, MSTN, ARHGEF15, COL19A1, MATR3, TPM2, CALCR, G6PC1,
LOC100507009, NBR1, PRO2012, TEX264, GNRHR, LRRC41, KCNK13, ELMO2, SLC25A46, BZW2, H3C10, RNF185, LMF1, LLGL1, CMKLR2, CASP3, GNL3L, IFNGR2, PURG, MMRN2, ARMCX4, AMBRA1, EHD4, CHRM5, CD2AP

Down-regulated or lower (300):
A4GALT, AARS1, ABCB6, ABCB8, ADAM11, ADD1, ADRB1, ANGPTL7, ANKMY1, ARHGAP1, ARHGAP44, ARHGEF11, ARPC1B, ASIC3, ASPM, ASRGL1, ATG7, ATP8B3, BARD1, BARX2, BBS4, BCAN, BIRC5, BLTP3B, BMP8B,
BRF1, BUB1, C1QL1, CABP2, CACNA1F, CADM4, CADPS, CAPN11, CBARP, CCDC57, CCKAR, CCNI, CDC25A, CDH1, CDKL5, CENPF, CEP164, CERNA1, CHAF1B, CHD3, CHEK2, CHIA, CHRNB4, CINP, CLPB,
COMMD3, COPS3, CPED1, CRCP, CSK, CSN3, CSNK1G1, CSPG5, CUL3, CYB5A, CYLC2, CYP27B1, CYP7B1, DCLRE1A, DDT, DENND6B, DHX8, DLEU2, DNAJC1, DNM1L, DSN1, DTNB, DYNC1LI1, E2F1, EIF2D,
ELAC2, EMC3, EPM2A, ERG28, ETNK1, ETV6, EXOG, F12, FAM3A, FANCC, FANCE, FASLG, FBXO42, FCER1G, FGF12, FH, FMO6P, FRMD1, GBA3, GBF1, GINS1, GNAT1, GOLGA2, GPN1, GRID2,
GRIN2D, HADH, HDAC6, HIF3A, HJURP, HLF, HMG20B, HMGA2, HNRNPR, HOOK2, HRK, HTR7P1, IL37, INSL6, INTS1, IQCE, ITGAE, ITPRID2, IZUMO4, JPH2, KANK3, KAT5, KCNH1, KIAA1549L, KIF11,
KIF2C, KIR2DS2, KLF5, KLK2, KLK3, KLRC3, KPNA3, KRT10, KRT38, KRT8P12, KSR1, LATS1, LBR, LOC100287590, LOC100505960, LOC220077, LOC440792, LRRC14, LTBP3, LTBP4, MAB21L4, MADD, MAP3K10, MAST1, MATN4,
MCM3, MOB4, MSH3, MTERF1, MTHFD1, MXD3, MYD88, MYH11, NDUFS7, NECTIN1, NEDD8, NELFA, NEUROG2, NKX2-8, NLGN4Y, NMUR1, NPFFR1, NRF1, NSFL1C, NUP188, OBP2A, OPRD1, OPRL1, OPRM1, ORAI2,
OS9, P3H3, PARP4, PCNA, PDLIM4, PDS5B, PGAP6, PGD, PGK2, PIGT, PIMREG, PKMYT1, PKNOX2, PLA2G6, PLEKHA2, PLPPR2, PMEL, PML, POLR2I, PPEF1, PPIEL, PPIP5K2, PRDM8, PREX2, PRPS1L1,
PRRG2, PTCD1, PTP4A3, PTPN1, PXDN, PYCR3, QRICH1, RAB1B, RAB3B, RAF1, RAI2, RALGPS1, RALGPS2, RANBP3, RARS2, RASSF8, RBM42, RCE1, RDH5, RECQL5, REEP2, REEP5, REST, RGS11, RNF146,
RPA1, RPH3A, RPL21, RPL36, RPL39, RPS10, RPS15, RPS3, RPS3A, RPS6, RPSA, SCML2, SCRN1, SEMA3A, SETDB1, SLC19A1, SLC22A5, SLC5A6, SLC9A5, SPAG5, SPEG, SPIB, SPINT3, SPTAN1, SRD5A1,
SRR, SSTR1, STK16, STK25, SYNGR3, TAB2, TAF4, TBR1, TBX19, TGFA, TIMELESS, TIMM9, TLE1, TMEM183A, TMEM50A, TMEM8B, TMPRSS11D, TOMM22, TRAP1, TRGV5, TRMT61B, TRPM4, TSNAX, TTC21B, TTC31,
TTC38, TTLL4, UBE2M, UBR7, UBTF, UNC93A, UTP3, VASH1, VSX1, WDCP, WDR4, WEE1, WRAP53, XPO1, XRCC5, YIPF1, ZCCHC10, ZMIZ2, ZMYM3, ZNF280A, ZNF287, ZNF3, ZNF813, ZNRD2, ZPR1P1
